# CRCGN011_HEPG2_24H:E14

Organism: Homo sapiens
Source: Harmonizome dataset Carcinogenome Chemical Perturbation Carcinogenicity Signatures
Set type: small molecule perturbation
Association: gene-small molecule perturbation associations by differential expression of gene following small molecule perturbation
Measurement: gene expression by L1000 assay

hydrazine sulfate 20.0 um perturbation at 24 h in HEPG2 (Carcinogenome)

Increased expression (34):
- CCNA1 (cyclin A1)
- CYCS (cytochrome c, somatic)
- CARMIL1 (capping protein regulator and myosin 1 linker 1)
- MYLK (myosin light chain kinase)
- STIMATE (STIM activating enhancer)
- HERC6 (HECT and RLD domain containing E3 ubiquitin protein ligase family member 6)
- TLR4 (toll like receptor 4)
- P4HTM (prolyl 4-hydroxylase, transmembrane)
- CIAO3 (cytosolic iron-sulfur assembly component 3)
- PLS1 (plastin 1)
- C2CD2 (C2 calcium dependent domain containing 2)
- GSTZ1 (glutathione S-transferase zeta 1)
- UBQLN2 (ubiquilin 2)
- SQOR (sulfide quinone oxidoreductase)
- NUDT9 (nudix hydrolase 9)
- AKT1 (AKT serine/threonine kinase 1)
- MEST (mesoderm specific transcript)
- PPP1R13B (protein phosphatase 1 regulatory subunit 13B)
- ADGRE5 (adhesion G protein-coupled receptor E5)
- CEBPD (CCAAT enhancer binding protein delta)
- ZNF12 (zinc finger protein 12)
- PSEN1 (presenilin 1)
- ARPP19 (cAMP regulated phosphoprotein 19)
- SLC3A1 (solute carrier family 3 member 1)
- CCDC198 (coiled-coil domain containing 198)
- NSDHL (NAD(P) dependent 3-beta-hydroxysteroid dehydrogenase NSDHL)
- CHN1 (chimerin 1)
- IFI6 (interferon alpha inducible protein 6)
- ZFYVE21 (zinc finger FYVE-type containing 21)
- BAD (BCL2 associated agonist of cell death)
- KLHL9 (kelch like family member 9)
- CFP (complement factor properdin)
- NFATC4 (nuclear factor of activated T cells 4)
- MRPL4 (mitochondrial ribosomal protein L4)

Decreased expression (22):
PCNA CCNB2 KDM3A ZMIZ1 VAT1 HMG20B MAPK13 GNAS PKIG HLA-DMA NRIP1 TCEAL4 PLEKHJ1 FBXO7 TLCD3A PANK2 BAHD1 STAM FOSB USP6NL WDR11 TALDO1
